Gene set: BRD-K60531990
Species: Homo sapiens
Database: Harmonizome dataset LINCS L1000 CMAP Chemical Perturbation Consensus Signatures
Set type: small molecule perturbation
Association: gene-small molecule associations by differential expression of gene following small molecule perturbation
Measurement: gene expression by L1000 assay

Increased expression (210):
VDAC1, SNRPF, RPL22, RPS27A, ATF5, CD86, SCAND1, CDC45, EPHB4, PALLD, ATP6V1D, CYP19A1, CD320, PKIG, HSD3B2, RPS15A, CAND1, MMP12, ARMC9, RPS21, GNA15, CANT1, ANXA6, MRPL40, GNAQ,
RAB20, SKP2, MBOAT7, THUMPD2, LRIG1, KIN, LY6D, EIF2B2, DDIT3, HSD17B11, EPS15L1, TUBA1A, ACKR4, ATP5PD, ADAM8, PTK2, AKR1B10, DYNC2LI1, CMTM6, USP20, RASGRP2, WNT5A, HELLS, LRRC17, ZNF217,
ZCCHC2, FCER1A, CHP2, CEP15, RALA, CCNA2, CTSE, ABRAXAS2, CHGA, FCGR2A, GCFC2, PTEN, PGCKA1, ENTREP2, CNDP2, WNT2, MAOA, MMP1, RPL28, C1orf174, LGALS3BP, SP110, EAF2, HLA-DMB, MLH3,
UQCRQ, SYK, RNPS1, SLC24A3, MCOLN3, CLEC4A, ATOX1, IGFBP5, PTCD2, CCR7, PGLS, ZNF185, PLAT, RRAD, CCL11, AKT3, PLA2G3, MAX, RUFY1, LEPROT, ZNF362, BCL11A, HHEX, MAFB, ZEB1,
STEAP1B, FCGR2B, LSM4, SPON1, IFT27, RAB32, CNR2, CYB5A, TSPAN3, HLA-DRA, TYRP1, MNDA, DEPDC1B, IL2RA, C1orf50, SAXO6, NDUFA7, CEL, CD55, KAT8, MLANA, SPON2, EIF2S1, SPIB, TNFSF4,
SERPINB4, BACH1, SIRT4, RPL36, DRC9, HTR2B, TDP1, PLGRKT, RAB8A, SFRP4, FUT7, GEMIN6, LSM7, DSG1, MSH6, PER3, PNMA8A, SOX4, RANBP17, ANKRD26, IGF2BP2, PHKB, ADH5, NETO2, TTC23,
LAMTOR2, PRKAR2A, MEX3D, CLCA1, TUBB6, BBX, CETN2, PTK6, RWDD1, FILIP1L, SIVA1, KRT2, ASF1A, OTUD3, PLA2G4C, HDAC2, KCNK7, BCL10, PNMA2, STXBP6, IL33R, MGST2, KCNK13, MEIS1, HLA-DPA1,
BPTF, TYROBP, AKR7A2, CEP83, TOGARAM1, SCAF4, MRPL34, ELF2, MRPL58, CDHR2, CLDN4, ENTPD1, CDC42EP4, PIBF1, CSF1R, GM2A, HMHB1, MRPS7, UFSP2, LST1, SPTLC2, NDUFA1, SLC23A2, CASK, CNTRL,
PIGH, CENPU, FANCA, RPA3, MUC2, IVL, PPIC, SNX24, ELOVL2, OCA2

Decreased expression (324):
LRPAP1, NENF, CNMD, GADD45A, PYCR1, UBE4A, CD8B, GALE, RUVBL1, CTCF, DRAP1, ACAN, CSNK2A2, DMRT1, RPS23, H2BC5, DYNC1I1, COL11A2, RPL37A, RPS18, BLCAP, RPL32, RPL23A, RPL19, POLR2B,
RPL31, IL17B, GOT2, CNGA1, PPIA, NGF, EML3, HTATSF1, HOXC10, GPR75, RGS13, SOD2, CRISP2, LGALS8, SCRG1, BMP6, THNSL2, PRAMEF12, RING1, RPS4X, SLC11A2, KIF21B, LGI2, KIF2C, CFL1,
COL2A1, ETNK2, SEPTIN4, PPT1, NEUROD2, LGMN, DLX4, RPL41, RPS24, DAZL, TSPAN15, PIWIL2, SZT2, CHST3, BMP8B, LY6G6D, OR10J1, KCNMA1, SLC16A2, PROP1, RPS10, ITGA10, VPS26A, COL9A1, CNTN2,
NR1I3, GIMAP5, UBE2C, CAMP, ESRRG, BEGAIN, RPS25, SLC22A1, XRCC6, FDFT1, FAM131B, IGHMBP2, ARHGEF12, HERC2P3, SEMG1, TMPRSS6, B3GAT1, RPL7, OTOR, TNFSF15, STK32B, NACA4P, PDE1C, NIPAL3, FAT1,
HOXC13, NEUROG1, KANSL3, TNFAIP1, PTPN11, GNAT3, RPL7A, ZFR2, PRSS21, GJC2, PRRX2, TNK1, TLL2, MPRIP, TRIM17, MATN3, WWP2, ITIH4, ADCY3, CYP3A43, KIF25, RBM4, PRL, TMPRSS15, GNMT,
AURKC, EYA1, CRTAM, CRTC3, PGLYRP1, UGGT1, RPS27, PSEN2, PLSCR2, ARHGAP1, CD8A, FAM168B, EPB41L5, NUDCD3, YBX1, OXCT2, SUN2, DLX6, SLC16A4, NPLOC4, DERL1, IGFBP1, NKX3-1, PDHA2, STK11,
KCNJ9, STIM1, RABGGTA, ELN, ST18, HNRNPDL, SLC13A3, ITM2A, SLC1A6, DIRAS3, NPPB, GPM6A, GPD2, GGTLC2, NFIX, HNRNPA2B1, MEPE, ADD2, CHMP7, ALDH7A1, UGT8, PPIEL, CACFD1, TRPV4, COL9A2,
NMU, RPLP0, PDE1B, IFNG, EFHD1, CSNK1G1, PGGHG, CELP, DAPK2, SLC7A2, ELAC2, STAT4, GLB1L, RPGRIP1, RPL21, SERPINA4, ARSD, SHTN1, HSP90B2P, LRAT, EN1, HAPLN2, LIMS2, HGFAC, TENM1,
GNL1, TSSK1B, NBR1, PIGT, ACSM5, LAG3, INE1, CYRIB, DTNB, HBE1, ZP2, AMPD1, DHX9, LCN1, LECT2, RPL27, PRLH, KLRC3, ODC1, PLEKHA2, GPRC5B, METTL13, HMBOX1, CDIP1, SLC6A1,
EEF1A1, SPP2, MGAT5, CEND1, PIP, KIF3B, MON1B, NR3C1, TSN, EIF4G2, ZNF385D, EDIL3, TNMD, PPFIA4, DHX8, AFAP1, KRTAP1-1, FKBP4, POU2F3, EPHX2, SIX2, CLCN2, PLCD1, THRA, PTH1R,
KIAA1614, ATP5F1A, DIP2A, AAAS, MOCS1, ALDH3A2, PYGB, MAP1B, PRF1, CD38, GSDME, UBE2G1, EZH1, ST3GAL1, RIT2, SNF8, PRKAR1A, CERK, DDX21, EEIG1, RPL9, DUSP4, ST6GAL1, BRDT, PRKCSH,
RNF24, POU4F1, CYB5R2, ONECUT1, MMP8, EIF3L, PRND, MOG, PROC, SOCS7, MBTPS1, RPLP1, SOX5, SPTLC3, CYP26A1, BMP4, CHRND, GAD1, NUCB2, JPH2, SEMG2, OPRPN, BARX1, LALBA, LGALS14,
ZFP69B, PABPC3, WNT11, DHX15, NOCT, NGFR, PLEKHH3, HNRNPM, HOXC11, FBXO22, NIT1, CD68, PNN, FSCN3, TTC4, GRB14, TAT, ACADSB, RAB6B, ERBIN, SCARA3, CHRDL1, PTMA, OR10H1
